Organism: Homo sapiens
Source: Enrichr library MCF7 Perturbations from GEO
Set type: genes differentially expressed in MCF7 cells after a perturbation
Resource: http://www.ncbi.nlm.nih.gov/geo/

Up-regulated or higher (263):
NAT14, RAB5B, HSD3B7, TMEM115, GHR, SLC41A1, B3GAT3, TPRG1L, PALM3, H2AC25, WHR1, ATP1B1, CAMK2N1, BCAS3, TLE2, TMED9, OS9, RAB17, SLC5A6, H2AC20, RNU1-1, QDPR, SSBP2, LYPD3, MLLT11,
LAMB2, MKNK2, HIC2, GNE, PRRG2, MRPS6, CHPF2, FICD, CSRP1, SLC25A4, DLK1, GRN, IRX3, DAPK3, SH3GL1, C1orf53, PCDH10, YBEY, RNVU1-7, TENT5A, ANKRD46, CBX4, ABCB9, FAM107B, SERTAD1,
F8A1, SLC6A12, PRSS8, GALNT11, DUSP1, PRR15L, FEZ2, AHNAK, CTSH, LRRC56, WNT2B, ST3GAL4, RBM5, FYCO1, H2AC19, RDH16, CLCA2, SACK1B, TMPRSS2, CBX6, SLC12A9, SLC39A1, HSD17B14, BCAR1, S1PR3,
MPRIP, INHA, PISD, KIAA0513, ODAM, CRB3, IRF9, HECTD2-AS1, PIP4P1, RASL11B, PLXNA1, SLC2A6, TTYH1, CCL2, TBC1D13, ENTPD1, DDA1, AVL9, APOD, YPEL3, SPHK2, SRM, ARID3B, PINK1, PYGB,
HECW2, TAF15, NCAM2, DGCR6, LOC113230, ARID3A, EPOR, LIN7B, DGCR6L, IRF6, CDIPT, GLG1, CITED4, TGFB3, SGCG, UBE2D4, GCAT, S100A4, EVI5L, ACSL3, IFI6, SIRT4, TUFT1, ECH1, DESI1,
SLIT1, RNU1-3, CHRD, CLN3, CDH3, EZR, H4C8, LRPAP1, KCNK12, DGCR2, TMEM184B, NRBP1, KYNU, SELENOM, SEMA4A, NKIRAS1, SALL4, TACSTD2, HMOX1, LIN7A, RHBDF1, TMED4, KLF2, TMEM170A, TMEM79,
PITHD1, TMEM216, KLHL36, BCL3, ZNFX1, ALDH4A1, IP6K2, H2BC12, VGLL4, CIRBP, FUCA1, CERS2, TAX1BP3, SLC25A44, DUSP3, NFKBIA, HES1, RNVU1-18, ATP6V0E1, CYB5R1, TMC4, UBP1, NAGK, SEC14L1, PRLR,
SLC61A1, OPLAH, CAB39L, GLMP, TMEM116, CDH1, CDS1, P2RX4, RAB5C, PLA2G4F, BTG1, RXRA, REX1BD, SAT1, KLF6, RHOC, SUMF1, LY6G6C, TENM3, CHGA, SLC2A8, B3GALT4, ELF3, MCOLN1, PEA15,
ITPRIPL2, CHPF, MAFB, PMEL, PLEKHF1, STOM, CYB561A3, CERK, CST3, H1-2, AQP11, STRADB, ISG15, PLBD2, SGSH, RETREG1, CASTOR1, CNNM3, CERCAM, MT1A, ORMDL3, PIEZO1, KCNJ13, CTSA, CEBPD,
MT1X, H2AC18, PTPN21, PNCK, APBB3, ENSA, TP53INP2, FBP1, PTGES, PPP1R15A, BORCS6, VASN, PRSS22, HSPA1B, UFSP1, MYLIP, VAMP2, TARP, SEMA4C, BCDIN3D, KLHDC8B, ACKR3, INPP5J, SPACA6, VTCN1,
NELL2, ZNF467, PIGQ, ATOSB, PPP1R2, DCAF4, SUSD2, SERHL2, RHOV, TCTA, GBE1, FAT1, GNA11

Down-regulated or lower (337):
ABCC3 ACTA2 ADA ADCY3 ADORA2B AFAP1L2 AIDA ALDOC ANLN ANXA7 APOBEC3B APPL2 ARL3 ASNSD1 ASPM ATAD2 AURKA AURKB BAIAP2L1 BCL2 BCYRN1 BEX2 BGN BIRC5 BLM
BLMH BMP7 BTG3 BUB1 C12orf56 C5 CAB39 CADM1 CBR3 CBR4 CCDC14 CCNA2 CCNB1 CCNB2 CCND1 CDC20 CDC42EP5 CDC45 CDC50A CDCA3 CDCA5 CDK1 CDKN3 CDT1 CELSR2
CENPE CENPF CENPK CENPN CENPU CENPW CEP20 CEP41 CEP55 CFDP1 CHEK1 CIAO2B CKS2 CLDN12 CLPSL2 COQ3 CORO1C COX7B CRABP1 CS CTDSPL CTSV DARS2 DDAH1 DDIAS
DDX21 DDX46 DERA DHTKD1 DHX15 DLGAP5 DNASE1L2 DSCC1 DUSP5 DUT DYNC1LI2 DYNLT1 ECT2 EDN2 ELOVL5 ELOVL6 ERGIC1 ESPL1 ESR1 EXOSC8 FADS1 FAM120A FAM216A FAM25A FANCI
FCMR FDPS FKBP5 FLJ43681 FLNB FOXM1 FSCN1 GAL GALNT12 GGH GINS2 GLA GMNN GMPS GNB1 GNPDA1 GPC4 GPSM2 GSTO1 GTSE1 HACD1 HERC5 HJURP HLA-A HMGB2
HMMR HNRNPA3 HPRT1 HROB HSPA8 ID1 IDNK IGFBP4 IL13RA1 IL20 IL24 IL27RA ITGB3BP JPT1 KBTBD11 KIF11 KIF14 KIF20A KIF20B KIF2C KNTC1 KRT80 KRT86 LAMC1 LAMP1
LARS1 LEMD1 LEPROTL1 LGALS3BP LIG1 LMCD1 LOC649330 LRG1 LRRC49 MAD2L1 MAK16 MCM10 MCM2 MCM3 MCM5 MCM6 MCTS1 MCUB MDC1 MELK METTL4 MFGE8 MGP MIS18BP1 MMD
MND1 MNS1 MPP2 MRPS5 MSMB MTARC1 MTHFD2 MYB MYC MYH10 NACA4P NCAPD2 NCAPG NCOA4 NCS1 NDC80 NEMP1 NFIB NIPSNAP2 NKX2-2 NMU NRAS NREP NTAQ1 NUP43
NUP62CL NUSAP1 OCIAD2 PABIR2 PAFAH1B1 PALLD PBK PCED1B PCP4 PFKP PHGDH PHLDB1 PIMREG PIR PLEKHO1 PLK1 PMPCA POC1B POLE POLE2 PPIA PPIL1 PPM1E PRC1 PRIM1
PRKRA PRNP PRPS2 PRR11 PRR3 PRXL2C PTGES3 PTGR1 PTTG1 PTTG3P RAB31 RAB5A RAB8B RAD51AP1 RAD54L RAP1GAP RBPMS2 RDX REEP2 RERG RFC4 RIPPLY3 RMI2 RNGTT RPA3
RPL21 RPL21P28 RPL29 RPL7 RPRD1A RPS21 RPS7 RRM1 RRN3 S100A14 S1PR5 SACK1D SCNN1A SDHD SECISBP2 SEM1 SEPHS1 SERTAD4 SF3B3 SFXN1 SGO1 SH3BP4 SKA3 SLC11A2 SLC20A1
SLC25A6 SLC27A2 SLC7A1 SMAD3 SMS SNHG1 SNHG5 SNORA10 SNORA12 SNORA18 SNORD104 SNORD96A SNRPA SNRPA1 SNX27 SPANXA1 SPC24 SPDL1 SPTSSB SRPK1 STC2 SUPT16H SUSD3 TACC3 TAF12
TBL1XR1 TCF3 TEX19 TFAM TFF1 TFF3 TH THOC5 TIMM9 TK1 TM4SF1 TMEM123 TMSB15A TMSB15B TNS3 TOP2A TP53 TPD52L1 TPX2 TRIP13 TROAP TSPAN9 TTF2 TTK TUBB
TUBB2B TXNRD1 TYMS UAP1 UBE2N UBE2T UBL3 UHRF1 VMA21 VRK1 WDR72 WEE1

Gene set: LRH-1 shRNA GSE54891 mcf7:227
Study: GSE54891
